Gene set: Differential Hdc Progenitor Hspc GSE80284 1
Species: Mus musculus
Database: Enrichr library RNAseq Automatic GEO Signatures Mouse
Study: GSE80284
Set type: genes differentially expressed between conditions of a GEO RNA-seq study

Up-regulated or higher (250):
Mfap1a, Cd36, Pcmtd2, Slc20a1, Per1, Rasa4, Tfdp2, Ankrd23, Lat2, Gatm, Chchd2l2, Asb7, Trim10, Mef2c, Gab1, Parm1, Rictor, Shld2, Phf14, Tmem87a, Noct, Tsc22d2, St8sia4, Kmt5b, H2-Ob,
Rpgrip1, Gp9, Bnip3l, Cep68, Lrrn4, Fam220a, Hbq1b, Mpl, Hnrnph3, Utrn, Crebl2, Rhag, Mmrn1, Fam171b, Ca2, Coxfa4l3, Isca1, Pcna-ps2, Aldh1a1, Sgip1, Paqr9, Dhrs3, Epb41, Etv5, Ighv1-23,
Marchf2, Epha7, Apol11b, Sdc1, F930017D23Rik, Hmox1, Carns1, Csnk1g3, Sptb, Itgav, Mlip, Pde4d, Hbb-bs, Csnk2a1, Mylk3, Hycc2, 3830403N18Rik, Bcl2l1, Calcrl, Ankrd63, Atp2b4, GM9864, Slc25a37, Spta1, Zbtb34,
Zbtb44, Satb1, Sowaha, Dnajb13, Prkd2, Aqp1, Cnbd2, Tcf7l2, Catsperg1, Pim3, Gm5909, Pcdh7, Tespa1, RP23-92D22.3, Tmem230, Arl14ep, Myo9a, Pkhd1l1, Stk35, Catsper2, Lpar1, Kel, Mn1, Fmo1, Ube2o,
Hba-a1, Wdr76, Tet3, Tnik, Tmx4, Gpr174, Eif3j2, Rel, Tsc22d3, Zfp827, AC109138.1, Gem, Zfp871, Rpusd2, Plek, Cfap53, Spag1, Itgal, Runx2, 6820431F20Rik, Ccnt2, Pcdhgb6, Gimap1, Wdfy1, Ttn,
Fech, Pear1, Chst2, Gypa, Slc15a2, Dpf3, Kctd12, Dennd6b, Rmnd5a, Ermap, Alas2, Ppp1r18, P2ry10, Sytl4, Mycn, Pan3, Arrdc4, Slc35d3, Slfn14, Hba-a2, Ppp1r10, Zfp951, Tent5c, Mast4, Tmcc2,
Slc4a1, Nxpe2, Gria2, Adam22, Hemgn, Pcgf3, Btnl10, Tspo2, Rbm12b2, Crppa, Gcsam, Ccnd2, Plekha5, Rabgap1l, Slc38a6, Tac4, Mex3b, Msi2, Klf10, Cdk19, Hbb-bt, Cxcl12, Vegfc, Eya1, Spred1,
Nrip3, Ddx1, Tubgcp4, Il20ra, Ppp1r16b, Tle2, Klf11, Fcna, Sft2d2, Gm6257, Zfta, Rab6b, Ino80d, Dclre1b, Me3, Gtf2a1, Vezf1, Hdc, Adgrg3, Gm9522, Serinc1, Epb42, Cdr2, Cd209f, Slc30a4,
Mkrn1, Zc3h12c, Snca, Tmprss7, Flt3, Mtdh, Txnip, Ttbk2, Rc3h1, Sema3d, Fhdc1, Cldn13, Slc18a1, Bpgm, Tnip3, Dok2, Uvssa, Rpap1, Klhl42, Yod1, Ikzf5, Xpo7, Slc38a5, Trak2, Akap19,
Ccdc9b, Tox, Gm21769, Enc1, Maml3, Osbpl8, BC016579, Gchfr, Emp1, Dusp6, Slc28a2b, Ptpre, Fam181b, Zbtb38, Ppm1l, Eps8l1, Gm21092, Zfp773, Pde11a, Slc14a1, Ctnnd2, Dapp1, Rhd, Gucy1a1, Pcf11

Down-regulated or lower (250):
4930438A08Rik, AC149090.1, Acadl, Adar, Adpgk, Alas1, Anxa1, Aopep, Apobec3, App, Arg2, Ass1, Aurkb, Blnk, Bst2, Bub1b, C3, C5ar1, Camp, Capn11, Capn3, Capza2, Casp12, Ccl19-ps4, Ccnb1,
Ccr1, Cd177, Cd19, Cd74, Cd79a, Cdc20, Cdca8, Cdk1, Cebpe, Cecr2, Cep85, Chchd10, Chi3l1, Chil3, Cldn5, Clec4a2, Clec5a, Cmpk2, Ctsg, Ctss, Cxcr2, Cybb, Cyp4f18, Dach1, Ddx60,
Dhx58, Dtx3l, Ebf1, Eif3j1, Emilin2, Evpl, F830016B08Rik, Fdps, Fgfbp3, Fpr1, Gbp7, Gbp9, Gdf3, Gimap3, Gimap4, Gimap7, Gm10123, Gm10600, Gm12185, Gm12250, Gm15387, Gm2163, Gm28042, Gvin1, Gvin2,
Gvin3, Gvin4, H2-Aa, H2-Ab1, H2-Eb1, H2-K1, H2-Q6, H2-Q7, H2-T22, H2-T23, H2ac12, H2ac18, H2ac25, H2ac4, H2ac6, H2bc11, H2bc8, H4c14, Haus2, Hck, Herc6, Hmmr, Hp, Hsd11b1, Ide,
Ifi206, Ifi213, Ifi27, Ifi27l2a, Ifi35, Ifi44, Ifi47, Ifih1, Ifit1, Ifit3, Ifit3b, Ifitm1, Ifitm3, Ifitm6, Ighg2b, Igll1, Igsf6, Igtp, Iigp1, Iigp1c, Il1rn, Irf7, Irf9, Irgm1, Irgm2,
Isg15, Itgb2l, Jmjd7, Kcnip3, Kif22, Kpna2, Lama5, Lcn2, Lef1, Lgals3, Lgals3bp, Lilrb4a, Lilrb4b, Lrg1, Ltf, Ly6a, Ly6a2, Ly6c2, Ly6e, Ly6g, Lyz2, Mcemp1, Mcpt8, Met, Mfap1b,
Mmp8, Mmp9, Mrgpra2b, Ms4a3, Ms4a4b, Ms4a4c, Ms4a6b, Ms4a6c, Muc13, Mx2, Mzb1, Ngp, Nkg7, Nlrc5, Oas1a, Oas1g, Oas2, Oas3, Oasl1, Oasl2, Olfm4, Parp12, Parp9, Pax5, Pcna,
Pdia3, Pglyrp1, Phf11b, Phf11c, Phf11d, Pilrb1, Plac8, Plbd1, Ppa1, Ppic, Prss34, Prtn3, Psme2, Ptprf, Rab44, Rbbp4, Retnlg, Rigi, Rassf4, Rnf213, Rtp4, S100a8, S100a9, S1pr3, Samd9l,
Sdf2l1, Septin5, Serpina3g, Sgms2, Shisa5, Sit1, Slc27a2, Slc28a2, Slfn1, Slfn2, Slfn4, Slfn8, Slpi, Snap23, Socs2, Xdh, Sord, Sp100, Spint1, Sqle, Sqor, Stard9, Stat1, Tacc3, Tap1, Tgfb3,
Tgfbi, Tgtp1, Tgtp2, Tmem97, Tnfrsf19, Tpx2, Trem3, Trib1, Trim12c, Trim30a, Trim34a, Trp53inp2, Tubb4b, Usp18, Vill, Vnn1, Vpreb1a, Vpreb3, Vps39, Wfdc21, Xaf1, Xlr3b, Rad51, Zbp1
